Organism: Homo sapiens
Source: Enrichr library Ligand Perturbations from GEO
Set type: genes differentially expressed after treatment with a ligand
Resource: http://www.ncbi.nlm.nih.gov/geo/

Up-regulated or higher (338):
ABCF1, ACOD1, ACSL5, ACTB, ADI1, ADPRS, AIDA, AKIRIN2, ALDH18A1, ALDOA, ALG2, ALYREF, ANKRD22, ARF1, ARF6, ARIH2, ARL8B, ARPC5L, ASB7, ASPHD2, ATAD3A, ATP6V0B, ATP8B2, ATXN7L3, BCOR,
BET1L, C15orf61, C1D, C21orf91, CALHM6, CAMTA1, CANX, CAPNS1, CARD8-AS1, CCNK, CD274, CDC26, CHCHD10, CHCHD4, CHST11, CHTF8, CISH, CMPK2, CMTM7, CNEP1R1, CNOT7, COA6, COPRS, COPS9, CORO2A,
COXFA4L3, CREM, CRTC2, CXCL16, CYGB, DAD1, DAZAP1, DCAF13, DCAF6, DCP1A, DDX21, DDX39B, DDX5, DERL1, DNAJA4, DNAJB11, DNAJC3, DTD1, DTX3L, DUSP4, EAF1, EFTUD2, EGR1, EID2, EIF3D,
EIF4G2, ELOB, EMC4, EPOP, EPSTI1, ERH, ERLEC1, ERO1A, ETS1, ETV3, FAM107B, FAM241A, FAM89A, FBXO6, FERMT3, FKBP5, GAPDH, GBP1, GBP2, GBP4, GBP5, GDI2, GIMAP7, GOLT1B, GPR84,
GRIPAP1, GSKIP, GTF3C6, HACD3, HAPLN3, HAVCR2, HDGFL3, HIC1, HM13, HNRNPK, HNRNPM, HS3ST3B1, HSP90AB1, HSPA8, IAH1, IER3IP1, IFIT3, IGKC, IL17F, ILF2, INHBA, INO80E, IRF1, IRF2BP2, ITPRIP,
IWS1, JTB, KARS1, KHDRBS1, KIAA1191, KLHL6, KPNA4, KSR1, L3MBTL2, LACTB, LAYN, LINS1, LMAN1, LOC154761, LRP8, LTAP1, MAD2L2, MAFB, MAFK, MAGT1, MAP3K8, MAPK1IP1L, MARCKS, MB21D2, MCEMP1,
MED10, METRNL, MFHAS1, MFSD6, MICOS13, MIEN1, MIR155HG, MKNK2, MLLT1, MMGT1, MON1B, MORF4L1, MRPL27, MRPL36, MRPL52, MRPL54, MRPS10, MT-ND4, MTHFD1L, MTHFD2, MTPN, NAA20, NABP1, NARS1, NAXE,
NDFIP2, NDUFA11, NDUFA12, NDUFB9, NELFCD, NEURL3, NFATC2, NFKBIZ, NME7, NOL10, NOP58, NRAS, NSUN2, NUCKS1, NUDT21, NUDT5, NUP35, OIP5-AS1, OSM, OST4, OSTC, PACC1, PALM2AKAP2, PARP9, PCYT1A,
PDXP, PGK1, PGP, PHF23, PHF5A, PIK3AP1, PIK3CG, PIM3, PNPT1, PPIL1, PPP1R15B, PPP1R18, PPTC7, PRDM1, PRELID1, PSAT1, PSMB2, PTAFR, RAB10, RAB27A, RAB2B, RAB5IF, RALA, RASSF5, RBM17,
RBM22, RBM8A, RCC2, RDH10, RHOA, RMI2, RNF145, RNF149, RNF157, RNF181, RNF19A, RNF213, RNPS1, RPL22L1, RPL7L1, RRAGC, RSAD2, S100A16, SART3, SATB1, SDE2, SDF4, SDHAF2, SEC11C, SEC61A1,
SELENOK, SELENOS, SEMA7A, SERTAD1, SIMC1, SLAIN1, SLAMF7, SLC25A19, SLC25A3, SLC25A33, SLC35A4, SLC38A2, SLC39A10, SLC39A9, SLC41A1, SLC71A1, SMAP2, SMIM12, SMIM15, SMIM3, SMNDC1, SNHG15, SNHG16, SNHG17, SNX9,
SOCS3, SP110, SPCS3, SPPL2A, SRA1, SRP68, SRSF9, SRXN1, SSR3, STARD7, STAT1, STAT3, STING1, STX11, SURF4, SYAP1, SYTL2, TAF10, TAP2, TARDBP, TIFA, TIMM23, TIMM50, TINF2, TIPRL,
TLNRD1, TLR8, TMED2, TMEM126A, TMEM165, TMEM230, TMEM50A, TNFRSF18, TNFSF15, TNFSF8, TNIP2, TOMM5, TOMM6, TPM3, TRABD2A, TRAPPC1, TRIR, TSPAN17, TSPAN33, UBALD2, UBE2T, UBFD1, UBQLN1, UBQLN4, UHRF1,
UPRT, USP22, UXS1, YRDC, YTHDF2, YWHAG, ZBTB9, ZDHHC16, ZDHHC5, ZNFX1, ZNG1A, ZNRF1, ZPR1

Down-regulated or lower (262):
NBDY, H3P6, BEX2, EMB, RPL7A, LOC100506844, CCM2, ABHD14B, GNA12, DDX6, TMEM14B, PAIP2, CMC1, P2RY8, MOB3A, CTSS, TSTD1, IRF2BPL, CGGBP1, LINC00847, HERPUD2, ABTB3, LIX1L, LINC01002, DEF6,
DEF8, TCEAL3, RAP2B, GRB2, PRXL2B, RPS6KA3, RPL35, WDR54, ZG16B, TOB1, GPBP1, IFFO2, KIF5B, PAQR8, RPS25, HINT2, RPS27A, LOC727820, TIPE1, CIAO2A, CHMP4B, TTC9C, BCAT1, FGD3, LY9,
LRRC37A2, TRIM25, POLR3GL, YPEL3, BCL11B, C12orf75, LYSMD2, NFATC3, RPL19, TMEM60, MRFAP1, PIP4K2A, RAB37, FCRL3, NLRC3, OAZ1, SKI, HINT1, S1PR5, MGAT4A, C12orf57, ARHGAP9, SLC25A28, LOC100507625, DNAJC1,
SERPINB9, CBFA2T2, ZNF362, CENPH, RCAN3, SH2D3C, SPNS3, SRP14, ANXA2R, RPS6, RPS24, PRAG1, FAM43A, SF3B6, LOC100510649, CBX4, RPL11, RASSF3, CCDC127, MRPS21, TMC8, TRIM41, IFNAR2, SAMHD1, MLXIP,
RPL6, CTSB, UTRN, RFX1, TSPOAP1-AS1, SLA2, TMEM14C, NOP53, IKZF2, TAF1D, RAB8B, U2AF1L4, RPL30, GAS5, LFNG, FGFBP2, PAG1, SMIM14, RBIS, IL7R, RPS3A, NRM, LINC00324, PNKD, TIGIT,
PTRHD1, NBPF11, JAML, NONO, MAP3K1, ZNF581, TBC1D10C, LOC100507307, LOC100131564, RAB24, RPL12, CFL1, MEF2D, NLRC5, ARRDC3, ZNF407-AS1, DRAM2, VMA22, WHAMM, IP6K2, YPEL5, NOG, NBPF15, RPL14, AKNA,
GIMAP2, SAMD9, RPS13, TESPA1, WASH3P, GIMAP6, BCAS4, RPS16, NOA1, FXYD5, STMN3, BACC1, GPR68, SNHG6, B4GALT1, MRPS24, LINC01215, EOMES, EEF2K, CYB561A3, FAM162A, NPM1, FBXL16, COTL1, FOXP1,
CYTOR, EVL, RPL21, TTC22, EPB41L4A-AS1, SH3KBP1, PLEKHA2, STK10, FAU, CABLES1, KDM2B, DPH5, RPL10A, RHOH, TSEN54, KLF13, TIPE2, SAT2, RPL28, XYLT2, EBPL, CLEC2D, RPL18, CXXC5, APBB1IP,
GPR160, MGAT4B, ZBTB44, MIR663AHG, RPL4, GTF3A, MS4A1, LOC100507492, SNHG7, RPL35A, PPIL3, H2AJ, EIF3J-DT, RPL24, ZFAS1, CDC42SE2, RNASEK, RNF125, SYTL1, SH3PXD2A, RPL27, BICDL1, COMMD6, ACTG1, PHF19,
PRMT2, RCSD1, SNHG1, RPS7, HLA-DOA, CPNE2, CNOT6L, SIRAL2, RAB34, TMEM71, TMEM42, ZNF600, TMEM256, PATL2, C1orf162, ZBED5-AS1, RAB43, METTL23, FAM78A, BCL2L11, TXNDC12, ATP23, ITGB2-AS1, HCST, HNRNPA1,
AGTRAP, CD5, RPL37, HVCN1, NATD1, RPS5, EPB41, SNX20, GLCCI1, AAK1, ARRDC2, NSMCE1

Set: interleukin-12_human_PBMC peripheral blood mononuclear cells_GDS3498_ligand:197
Study: GDS3498
